Gene list: CRCGN015_MCF10A.WT.HP_24H:G22
Species: Homo sapiens
Database: Harmonizome dataset Carcinogenome Chemical Perturbation Carcinogenicity Signatures
Description: 4,8-dihydroxy-2-quinolinecarboxylic acid 99.88 um perturbation at 24 h in MCF10A.WT.HP (Carcinogenome)
Set type: small molecule perturbation
Association: gene-small molecule perturbation associations by differential expression of gene following small molecule perturbation
Measurement: gene expression by L1000 assay

Increased expression (11):
UBQLN2 WFS1 SNAP25 PAF1 SUPT5H ACAA1 SLC25A13 TXNL4B SYN1 IGHMBP2 HSD17B11

Decreased expression (6):
- MPC2 (mitochondrial pyruvate carrier 2)
- MAP4K4 (mitogen-activated protein kinase kinase kinase kinase 4)
- BACE2 (beta-secretase 2)
- TRAPPC3 (trafficking protein particle complex subunit 3)
- HAT1 (histone acetyltransferase 1)
- ANXA2 (annexin A2)
